Gene list: CPC014 PC3 24H-bml-st330-10.0
Species: Homo sapiens
Database: Enrichr library LINCS L1000 Chem Pert
Set type: genes differentially expressed after treatment with a drug or compound
Resource: https://clue.io/

Up-regulated or higher (43):
PRNP, DCAF11, KAT8, TXNRD1, PHKA1, RTN3, ATP2B1, GPD2, DDX28, NPHP4, KCNQ2, ZNF148, COPS7B, TAF4, KCNA3, COLQ, FBXO9, ID4, COPS8, PPFIBP2, LILRB3, KDM4A, HNRNPA3, MARS1, GRM5,
MLEC, BLCAP, AOX1, LMX1B, NEU2, CBFA2T2, PPIA, JUN, GULP1, KIR2DS1, PRR14, TBC1D1, DDX4, SLCO5A1, LHCGR, TM4SF1, ARID4B, QKI

Down-regulated or lower (31):
BTC EVA1B AURKA HEBP1 SNHG20 STAT5B GOLGA7 ZSCAN16 ZSCAN12 ATXN7L1 ABHD2 RFX1 ZYX QTMAN ESS2 PHGDH BIN1 VIPAS39 CFLAR AIMP2 CAPRIN2 CCDC25 MROH9 AP1M2 GOLGB1
C2 CPNE6 HCG4 ZZEF1 AMZ2 RFC2
